Organism: Homo sapiens
Source: Enrichr library LINCS L1000 Chem Pert
Set type: genes differentially expressed after treatment with a drug or compound
Resource: https://clue.io/

Up-regulated or higher (79):
AKAP13 EDA PTPN21 NCAPD2 CRB1 ST8SIA3 PRKG1 ADGRG1 PTPRO RENBP IDH3A PRPF18 ZNF787 PLCE1 RBCK1 ZNHIT3 COPZ1 DPF2 DTX2 HSPG2 PEBP1 CSHL1 JPT2 PLPP3 CTBP2
HTR5A IDH3B PPIA NRXN2 ZFAND5 HAVCR1 ADCYAP1 ART3 TALDO1 PCMT1 GATA2 PLEKHM1 ACAA2 KAT6B DTNA CFH POU3F2 P2RY2 MRPL15 EXOG HBB PRDM16 ZNF329 AP3D1 CD40
LILRB3 DUSP14 ZWINT PPM1G INF2 CEP72 SLC14A2 CTSE COCH SNHG20 ASAP2 EIF3M KDM5B MTA1 OR1D2 KPNB1 PATJ ALG12 TBC1D1 PDHX HSD17B12 ASPN PLPBP LGI1 LOC100508797
DOP1A DDX19A P2RY14 HSP90AA1

Down-regulated or lower (75):
ACRV1, ADGRB1, AGL, ALDH18A1, AP1S1, APOC4, APOD, ARPP19, ARRB2, ARTN, ASAH1, ASGR2, ASH1L, ATP2A3, BACE2, BAHD1, BCAT2, BLK, BOLA1, BRCA2, C6orf62, CA9, CABIN1, CBLB, CCNC,
CD7, CDK1, CEBPE, CEP135, CHI3L1, COL8A1, DAXX, DICER1, DNPH1, DPT, DPY19L2P2, EMX1, EPB41L1, EPS8, ERG, ESRRA, FGF14, GAR1, GNG13, GNG5, HDGFL3, HNF4A, HNRNPH2, HNRNPL, IGFBP1,
ITGB3, ITSN1, KNOP1, LMX1B, MAP4K5, NR2F6, PMPCA, PNLIPRP2, PNOC, PPP1R9A, PPWD1, PSMC6, PUDP, RAB27A, RARB, SLC25A16, TLE1, TP53BP1, TRPM3, UFM1, USP6NL, ZNF821, ZNF83, ZNF862, ZNF91

Set: CPC004 HEPG2 6H-pregnenolone succinate-10.0
